Gene list: Acetazolamide_CHP-212
Species: Homo sapiens
Database: Harmonizome dataset Tahoe Therapeutics Tahoe 100M Perturbation Atlas
Description: Acetazolamide perturbation in CHP-212 cell line (Tahoe Therapeutics)
Set type: drug perturbation
Association: gene-drug perturbation associations by differential expression of gene following drug perturbation
Measurement: gene expression by RNA-seq

Increased expression (100):
FAM13A, MATR3, DTNA, EIF3A, UBR5, OGA, WDR45B, FOXO3, TANC1, KDM3A, SCAF11, CANX, DSCAM, NAP1L1, RB1CC1, ZFAND3, YWHAE, EIF3E, TENT5A, FNDC3A, HELZ, EIF4B, CNOT2, CASC3, ETNK1,
BCLAF1, RSRC2, PACSIN2, ANKRD12, ARID4B, USP9X, EEF2, PRRC2C, ZFC3H1, SAMD4A, NUDT21, REST, CUL3, AUH, XPO1, XRN2, PNISR, TOP1, MCU, CKAP5, KDM6A, RAB6A, RIOK3, ZBTB18, LCOR,
VGLL4, PITPNB, ITGAV, CADM1, SDK1, NIPBL, WAC, HILPDA, SH3BP5, MYH9, CTNND1, NCKAP1, PJA2, ANKRD17, METTL9, JARID2, RPL37A, STAT3, ARIH1, NR4A3, CD55, POFUT4, PPP4R2, SET, NAA15,
AFDN, TNRC6B, VCL, DCAF6, PLAT, EPS8, MXI1, RAB3GAP1, HSP90AB1, TNRC6C, EIF2S3, SREBF2, BDP1, RYBP, CEP85L, CSDE1, FAM168A, FHIP1A, EWSR1, MBNL1, UBAP2L, CBFB, DDIT4, MBOAT2, RNMT

Decreased expression (100):
IGF2 NRG1 DDX1 NALF1 RBMS3 LINGO2 LSAMP ZBTB20 SYT1 LIMCH1 SOS1 THSD4 NCAM2 NAMPT TRIO PTPRD EXOC4 MAML2 REV3L P4HB BCAT1 CENPF PTMA ANTXR1 UNC5C
MBNL2 IFI16 GDF15 NDRG1 MAP1B ATRNL1 PLEKHA5 ZNF292 FRMD4A AHR DLG1 CPED1 VMP1 LPP KDM5B ITPRID2 NPAS3 LMNA COL4A5 CADM2 CRH DLC1 ENAH MBTD1 B3GALT1
PABPC1 PHLDA1 CCND1 ROBO1 RAB7A FHIT BICD1 SLC25A37 MACF1 RPL35A DNM3 CD36 CHD9 PALM2AKAP2 BSG SEPTIN9 JMY LRFN5 NBEA PACS1 PLCB1 NUCKS1 BCAS3 BPTF DIAPH2
STC1 EXOC2 MCPH1 HMGA2 ANGPT1 RPL19 GULP1 IGFBP3 RABGAP1L PRKCA ASPM RPS24 B2M LIMS1 CDK6 MYO9A MMP2 ASH1L MEF2D GLS2 PCDH15 CACNA2D1 MEIS2 MAP3K5 COL1A1
